# UTS2R knockdown 96h A549

Organism: Homo sapiens
Source: Enrichr library L1000 Kinase and GPCR Perturbations
Set type: genes differentially expressed after knockdown, knockout, mutation or overexpression of the named gene
Resource: https://clue.io/

Up-regulated or higher (300):
ABCD1, ACE, ACKR2, ACSBG2, ACTL7A, ADGRG3, ADRA1B, ADRB2, AHCYL2, AKAP5, ALDOC, ALOX12B, ANKRD12, ARG1, ARHGAP32, ARHGAP35, ASIC1, ASIC2, ATP2B3, ATP4A, ATXN8OS, AVPR1A, B3GALT5, B3GNT4, BABAM1,
BAG4, BRSK2, BTBD8, BTN2A3P, C10orf95, C3AR1, C3orf36, C9ORF38, CACNB4, CAPN10, CARD14, CASP10, CASS4, CATSPERG, CC2D1A, CCDC40, CCKAR, CCND2, CCT2, CD58, CDK18, CDK3, CDX4, CEBPD, CFAP410,
CFDP1, CHD2, CIB2, CNNM1, CNNM2, CRACDL, CREG1, CROCC, CRYBA1, CRYGA, CSF2, CSPG4, CST2, CST8, CTAG2, CYP2J2, CYRIB, DDOST, DENND2D, DGCR5, DGCR6L, DHDDS, DHX58, DKFZP434A062, DLGAP1,
DNAAF1, DOP1A, DYNC1I2, E2F2, ECEL1, EFNA2, EIF4A2, ELP6, EML3, ENTPD7, EPB41L4A-DT, EPCIP, ERAP2, ETF1, F2RL2, FAM215A, FAM90A1, FBP2, FFAR3, FGF6, FLJ13224, FLRT1, FLT4, FOXK2, FSCN2,
GATA2, GATB, GBX2, GHRHR, GML, GNG13, GPR137, GPR4, GPR88, GRIK1, GRIK4, GRIN1, GRIN2C, GRM1, GTPBP1, H2AC15, HAPLN2, HCG9, HERC2P3, HHAT, HLA-DPB1, HOXB1, HOXD11, HTR4, HTR7P1,
IBA57, IKZF1, IL11RA, IL18R1, IL22RA1, INPP4A, INSRR, IRAK4, ITGA2B, JAK3, JHY, JPH3, KCNA6, KCND2, KCND3, KIF17, KIF25, KIR3DX1, KLHL1, KLK14, KRT20, LAMB4, LAS1L, LATS1, LOC100093698,
LOC100294145, LOC100507164, LOC157562, LOC257152, LOC647070, LOXL1, LRRC40, LRRTM2, MAGED2, MAP2K5, MAPK4, MC3R, MFSD11, MGAT3, MSH3, MTMR8, MTNR1A, MTSS2, MUSK, MYH13, MYH7, MYO7B, NECTIN1, NELFE, NEUROG3,
NKX2-5, NOS1, NPY6RP, NR2C2, NR4A3, NR6A1, NRXN1, NTN3, NUBP1, OMP, OPRK1, OPRL1, OR10H1, OR1A2, OR2H1, OTOF, PAIP2B, PARP11, PCDHA10, PCDHB13, PCDHB6, PCDHGB5, PCLO, PDE6B, PDX1,
PDYN, PGK1, PHLPP1, PID1, PIGB, PLA2G2E, PMS2P4, POM121L2, PPFIA3, PRAMEF11, PRKCG, PRKG2, PRR34, PRSS50, PSD3, PSMA1, PSMD5, PTK6, PTPRH, PTPRR, PYCARD, PYY2, RAB15, RALYL, RANBP1,
RAP1A, RASGRP2, RBMY2FP, RBPJL, RGS7, RGSL1, RND2, RNF122, RNF24, ROCK1, RRP8, RYBP, S100A2, SCN5A, SDHD, SDS, SEMA3B, SKIC3, SLC14A2, SLC19A4P, SLC25A3, SLC2A5, SLC30A4, SLC4A5, SLC5A7,
SLC7A9, SLPI, SMPDL3B, SPOCK3, SPTBN5, SRGAP3, SRPX2, ST3GAL2, ST7L, STK10, STX4, SYF2, SYN3, TAPT1, TBC1D17, TBX19, TBX5, TBXA2R, TEAD3, TEC, TF, TMC7, TNFRSF9, TOX4, TPM1,
TPSG1, TRIM21, TRMT44, TRPC7, TRPM3, TRPV5, TSHB, TSSK1B, TUBA8, TUBB7P, UFD1, ULBP1, VPS16, VPS50, VWA1, WDR74, XIAP, YJU2B, ZBTB39, ZMAT5, ZNF155, ZNF324B, ZNF493, ZNF665, ZNRF4

Down-regulated or lower (300):
RINT1, CSTF2, ZBTB14, CCDC134, EEF1AKMT2, PSMD13, POLR2I, RPS13, CHRD, SYNJ2, PTPN12, POLR3K, DHRS12, PRR3, AKAP4, SETD2, MEAF6, GMEB1, HUNK, GABPA, ZBTB7A, CLEC4M, PAK2, BAZ1B, ZNF770,
RNPS1, LIMCH1, BOLA1, TRPC1, CLDN14, PYGO1, LEPR, PLK1, PRPS1, ZMYM4, LY86, MPRIP, SNX5, SECTM1, CCR1, SLC38A6, UBE2G2, DDX39A, UBE2O, OPA1, DCTN3, SP140, DVL2, KCNH2, TRMT5,
ZNF613, ZNHIT6, PARVB, SNORA21, LRRC36, PPIEL, AVL9, MAGEB4, UMPS, UBE2V2, EML4, RALGAPB, TSFM, MID1IP1, NOP14-AS1, USP39, DMP1, SRRT, TUBA1C, COL14A1, IPO8, ARSD, FCHSD2, KCNAB3, LMF1,
PDIA6, KLHL22, LOC399904, ATP6V1B2, CTCF, MLEC, CDH16, DMAC2, ZNF358, KIF18A, DUX1, CYB561D2, OSBPL3, KPNA1, STX10, ANTXR1, DIAPH2, RPL41, POLR2H, LAMA1, ANKRD28, SYT2, RPL23A, SMG6, SUCLG2,
RAB11FIP5, MSN, STOML2, TUBGCP2, DCAF7, ADAM30, PSMB6, KANSL2, ZBTB5, NAALADL1, GTF3C2, HAUS5, TMEM248, LDLRAP1, RPLP0, TNS2, ABHD11, RAP2C, SP3P, FCN2, RPL12, KCNK7, CHRNA6, MPV17, NSUN7,
CNIH3, SS18L1, PRKAG1, GGCX, RPL39, CDC20, VDAC3, QPCTL, OR7C2, SYNE1, AOC2, TYW1, CLCF1, GLI1, ZZEF1, RASAL2, LINC00837, RCE1, ARF6, PSMB5, HMGB3P1, PEMT, PAPOLG, NRBP1, COPS5,
ZNF35, AKAP10, RPL32, IGHV5-78, RPL21, FASTKD4, KRTAP4-7, TRPV1, ELAVL2, EIF5, SHPK, OPRPN, PSD, IL3, PHAF1, TIA1, ZNF202, SCO2, PMS2P1, FUT2, TASOR2, OXA1L, AKAP7, CENPO, ZNF646,
TNFSF8, PSMC4, BRF2, PPM1G, SMARCC2, MROH9, LCT, P2RX5, HMGB1, SH3GL1, ENTPD2, RCC1L, KRT33B, TOP3A, NRF1, ANKRD7, HSPB1, REM1, BORA, ZNF484, S100A6, HJURP, EEF1A1, PAPSS2, TMPO,
FUZ, CDKAL1, SMARCA1, RPL30, COX16, CDCA4, RPS4X, MARS1, RPLP1, ATAD3A, RAB36, TNFSF10, CUL3, LIMK1, H2BC13, SLC27A5, NIN, EIF5A2, ZHX3, TIAM1, EBLN2, NOL6, MSL3, OR7E87P, CNTLN,
ATP13A1, GALR2, YIF1B, BRD3OS, TMEM258, PLK3, POLR2D, COL7A1, GMEB2, CCNJ, HGH1, KDM4D, LINC02249, ZGPAT, FNTA, CRYGC, G6PD, PRSS1, METTL5, CRCP, PTPRS, CDK13, ZNF75D, RAF1, RPS10,
SMG7, SCNN1B, SGF29, HIC1, PTGDR, PCDHB17P, MSH6, FOXM1, BRF1, UBE2H, CDC7, CLTA, PPIAL4A, CNTN1, TIMCC, MCAT, TPST1, ANAPC15, SNU13, DPM2, FTL, LSM14A, CLDN11, EIF2B1, DDX23,
PTBP1, DERA, FLJ11710, GPD2, COX6B1, CWC25, RPS23, CORO7, PGK2, TMPRSS15, CHST3, UPP1, RPS18, SGCD, EZH2, SLCO1A2, LTA4H, SNAP91, POMT2, RPL13A, LRRC20, PDE8A, GPR135, EVC, PLK4
